Gene list: ethanol and 27-Hydroxycholestero GSE46924 mcf7:9
Species: Homo sapiens
Database: Enrichr library MCF7 Perturbations from GEO
Study: GSE46924
Set type: genes differentially expressed in MCF7 cells after a perturbation
Resource: http://www.ncbi.nlm.nih.gov/geo/

Up-regulated or higher (260):
LOC284379, ABCC5, VPS37A, EFNA1, PRICKLE1, CSTA, MATN2, TMTC2, SNAI2, AUH, PTPRK, HEBP1, SERHL2, NEAT1, LHFPL2, ZNF804A, UGT1A10, FAM110B, CLTRN, PELI2, LIMA1, ATOSA, N4BP3, ORAI3, NRBP2,
YPEL5, NTN4, ID2, R3HDM2, CPNE4, KRT80, KIF13B, ITGB6, EPB41L4A-AS1, ACAD11, TCF7L1, IL1R1, MB, CCNDBP1, ARHGEF37, SELENBP1, KAT2B, APOD, TNFRSF11B, RAB27B, ZG16B, SLC12A5, HCAR3, ID2B, GOLGA8B,
PCSK6, GPR160, YBEY, DCAF4, PLEKHM3, HILPDA, DDIT4, CD24, CDK6, ST3GAL5, RND3, ASB9, ZNF862, BTG2, CCNG2, LAMB2, CREBRF, IFI44, CDKN2B, EFNB2, DEGS1, ID1, ZMAT1, PSCA, SLC35A1,
CCDC83, DRD1, ENC1, CLIP4, H2BC4, ABCG1, FAM107B, TMEM170B, IGDCC3, BMF, ANKRD30A, WNT2B, BCL3, VAT1L, KLHL24, FAM221A, H2BC8, GRB14, LNX1, BIK, SALL4, ARHGAP18, SNHG8, ZNF750, SELENOP,
FAM110C, ZNF217, EPB41L5, OAS1, MME, ATP9A, CD55, EFEMP1, SEMA4C, CAMK2N1, STON1, FGF13, SGCG, LOC101926996, RAB26, CTSK, MKNK2, JUNB, IFIT1, ITPR1-DT, VMP1, TSPAN31, CMPK2, CERK, CDH3,
IFI44L, UGT1A4, ENO1, PLGLB2, MXD4, ACKR3, BCAR3, ATP2B1-AS1, LETMD1, COX19, H2BC21, RNF43, PLK2, PCAT6, TFPI, ST8SIA4, TUFT1, LOC100129550, SYT17, GDPD3, MISP, DZIP3, FZD8, YPEL3, FRMD6,
PLCB4, CCN2, PPL, H2AC19, MYO1B, RUNDC3B, PLEKHF2, ELF3, ZNF467, OTULINL, YPEL2, TGFB2, UBE2QL1, CAB39L, ERC2, BTG1, TM7SF2, ELF5, NUAK1, LOC100506979, RILPL2, MIR9-2HG, LOC100505614, GSAP, AHRR,
PLGLB1, TRERF1, LOC100507025, SH3BGRL, BEX4, PIK3R3, DUSP10, GOLGA6L5P, PNRC1, SYTL2, CRYBG1, PMP22, GHR, KDM5B, L1CAM, PAQR5, B3GNT5, SLIT2, FBP1, TNS3, CHST15, TMC4, PRSS8, LOC101927359, H3C10,
MALAT1, NQO1, S100A10, CYFIP2, RPRM, S100A16, IQCH-AS1, RASD1, SHFL, AHSA2P, PLGLA, DDX60, FTX, EFHD1, SLC26A11, GRHL3, FRG1BP, LXN, ZNF423, COL28A1, ID3, BLNK, MIR4435-2HG, LOC100131564, THBS3,
RHOQ, RBL2, PMEPA1, H2AC6, GRAMD2B, JUP, PSD3, MMP16, NDP, KLHL5, CLEC2D, KIF28P, TXNIP, RIN2, CFAP206, LOC653602, GALNT10, H2BC5, TMEM150A, S100A14, LOC154761, TIMP3, RSRP1, DUSP2, GPER1,
CAMK1D, NBEA, RFX5, SOX9, PRR5-ARHGAP8, RETREG1, LINC03124, MID2, NPHP3, HOXC13

Down-regulated or lower (340):
H19, CKLF, CYP4F11, LOC100510224, DEPDC1-AS1, LOC100506847, GALNT4, BARD1, MELK, RBBP8, IL17RB, FRK, CENPH, SERPINA1, CCNYL1, TPD52L1, RNASEH2A, CDH26, SHCBP1, GRIK3, RDM1, CENPK, DEPDC1B, HINT3, ASF1B,
TST, HELLS, NEK2, RBP7, CTSD, EXO1, DDIAS, TYMS, CEP55, ANLN, GPSM2, GPR19, DLG5, HSPA2, MYBL2, GEM, SLC7A5, SGK3, STIL, PRTFDC1, TTK, LINC01016, SIAH2, LOC100288693, TMPO-AS1,
CENPM, DTL, DLGAP5, RERG, HAUS8, AREG, NECAB1, HS3ST3A1, NCAPD2, IMMP1L, PRC1, TBC1D31, INAVA, CENPN, PIMREG, GPX8, SOX3, ZNF165, FOXM1, LOC100506935, TMEM64, CDCA2, BORA, RHOBTB1, LOC100506966,
WDHD1, RET, SCLT1, CCNB1, LOC100128361, CDK1, TUBB2A, BUB1B, DUSP5, KIF20A, FEN1, DEPDC1, NCAPG2, MTFR2, BRCA1, SUV39H2, CDC6, AUNIP, SGK1, KLK11, C1orf226, RAI14, NAB2, IL6ST, NPY1R,
TFF1, C12orf60, NDC80, VXN, C5orf34, TRIP13, CENPE, HSPA4L, TUBB3, PPM1E, SPDL1, MCM10, SACK1D, COL21A1, ELOVL2, SLC26A2, KIF2C, GGH, TOP2A, VRK1, IFITM10, NUSAP1, GINS4, PLK1, GAS2L3,
CDKN2C, IGSF1, CXCL12, RHNO1, POLQ, CENPI, KIF14, MYBL1, SERPINA3, ESPL1, RBM24, RFWD3, CCDC167, AGR2, CDKN3, CELSR2, LMNB1, SMTNL2, SLC47A1, ERFE, SYNPO2, NTRK2, SGO1, CCNE2, FKBP5,
CCNA2, NPY5R, GINS1, LIG1, DHRS2, WFS1, KIF15, TENT5C, TUBB4B, MNS1, CENPF, RRM2, OLFM1, SLC39A8, CIP2A, LOC100133660, SERPINA5, STARD4, SPC25, LOC100507307, SLC2A14, CDCA5, PGLYRP2, TIAM1, PTTG1,
SLC29A1, CDC7, PGR, BLM, MND1, CAV1, NEURL1B, UBE2C, MAOA, TMPRSS3, PLK4, RAPGEFL1, ARHGEF39, CDC45, GINS3, TPX2, MKI67, KIF11, CPAP, CHRNA5, KNSTRN, GREB1, OSTF1, KIF18A, PSRC1,
BIRC5, KIF4A, TK1, SUV39H1, PRAG1, RAMP3, RUMY4, ZNF703, NOS1AP, TUBG1, DEPTOR, SPAG5, RAD51AP1, AURKB, TMEM164, ARHGAP36, NRGN, DYNLT3, MAD2L1, TSPAN5, TREX2, TFF3, ADRA2A, AURKA, LOC81691,
C6orf141, HYLS1, SMC2, CENPQ, CA12, SFXN2, SYCE2, CENPW, SYTL5, HAUS1, SKA3, HMMR, CDC25A, CDC25C, BRI3BP, CYP24A1, PRSS23, CKS1B, CCND1, SLC36A4, CUEDC1, CKAP2L, TMSB15A, SMIM13, C8orf88,
KNL1, BMP5, TIPE1, PTGES, OIP5, MYB, CDCA8, SKP2, CHEK2, CCDC74B, RAB31, CCDC77, RACGAP1, ASPM, ATAD2, TPBG, NCAPG, JAK2, WDR76, MIR924HG, HASPIN, SGO2, IL20, C4orf46, ACAT2,
RFC2, TFPI2, COL6A3, SKA1, CDCA3, MSMB, LOXL1, IMPA2, CDC20, NUF2, UBE2S, PKIB, SDC2, PDZK1, KIF18B, HEY2, RAD18, BRCA2, SFR1, FHL2, XRCC3, CENPL, BFSP2, CENPU, FHL1,
FKBP4, SPA17, SDK2, TACC3, KIF23, NEIL3, PRICKLE2, HJURP, ERCC6L, C1QTNF6, KCNK6, PBK, EGR3, SAXO6, CALCR, PMAIP1, TCF19, UBE2T, FANCI, MGP, PRIM1, NCAPH, GLA, CCN5, NEMP1,
RAD54L, TUBB6, IGFBP4, TIPARP, FOXC1, FABP5, PHLDA1, FIRRM, CENPA, DOK7, ARHGAP11A, PCP4, ORC1, AGR3, KCNK5
